# motexafin gadolinium (12 h) DB05428 human GSE2189 sample 3127

Organism: Homo sapiens
Source: Enrichr library Drug Perturbations from GEO
Set type: genes differentially expressed after treatment with a drug or compound
Resource: http://www.ncbi.nlm.nih.gov/geo/

Up-regulated or higher (280):
PARL, CCNC, SIK1, ATP5F1B, RAP1B, GNL3, RBM42, OFD1, RAB5IF, KRT8, MTCH1, EPHX1, MZT2A, ABCC2, RPS3, RPS15, ESD, AGR2, HSPD1, SNHG32, RPL18AP3, TNIP1, YARS1, ETHE1, LAMA5,
HINT1, JTB, SRSF2, TIMM17B, ALDOA, UBA52, CCT3, MSRB1, RPL36AL, ATP5PD, U2AF1, PSMA4, RPL6, VKORC1, CRIP1, CALM2, NOP2, ID1, HSPB1, VTI1B, TBCB, BRD9, CSNK2B, ABHD4, RPL28,
AAR2, EEF1G, RNF187, COX4I1, MARCKSL1, RPL13, CNDP2, RLIM, RPS14P3, CZIB, LTA4H, MT1G, PRPF8, RPSA, DYNLL1, EIF4A1, COX8A, TUFM, RASSF7, RPL5, RPL15, FTH1, AARS1, ITIH2, NPIPA1,
AURKAIP1, RPL3, RAB4B, RAB32, TSC22D1, RPS12, LY6E, PNPLA2, LOC100505584, MGAT4B, SNRPB, HMGB3, TGFBR2, CSRP1, MGST2, SLC12A7, SNRPB2, PPP1R14B, GSTP1, EIF3CL, GLA, BUD23, MLPH, MRPL33, TRAP1,
RPL35, SLC67A1, WDR6, CST3, SLC30A1, PSAP, STOML2, NSUN5, MORF4L1, MT2A, EIF4A2, GTF3A, CHGB, TPI1, TRIM28, GPX4, APOH, DDOST, TMED1, PPA1, UQCRC1, MT1F, IER2, SAE1, SAP30BP,
TMSB10, SHARPIN, CCND3, CYBA, BTBD2, MT1H, ANXA2P2, RABAC1, MYG1, NQO1, SCAND1, TMEM230, CYP4F12, UBE2M, CCNB1IP1, PAF1, SPINT2, PGD, PYGB, EIF6, RPLP0P6, PRMT1, ARL2, STARD7, ELOB,
P2RX4, RPS9, ARF4, AHSA1, RPL12, MUC5B, MCM6, MT1HL1, RTL8C, ANXA11, CTNNB1, NOMO2, HSP90AB1, MLEC, CDK9, TGFBI, CD9, POLR2B, GPI, NOP53, MAN2B1, PKM, SLC12A2, EIF4A3, QARS,
RACK1, ADAR, ATF4, VPS51, HACD1, REEP4, G6PD, MT1X, GALNT14, PGK1, FAF1, MT1E, H1-10, RPL36, HMGA1, NDRG1, LDHB, CNBP, WDR83OS, RPS5, ECHS1, SLC25A5, XKR8, PSAT1, PUF60,
BLVRB, HLA-A, ECI1, NBPF10, MUC5AC, CTSL, H2AZ2, TKT, SHC1, SNRNP70, RPL36A, HGS, IFRD2, NRBP1, FAU, CERS2, MIF, RPL7A, SLC4A2, KRT18, SLC35B1, POTEKP, PRKCSH, DDX42, CCT7,
PLD3, PLSCR3, GDF15, ALDH3A1, IFITM3, JUP, CDK5RAP3, IER3, ALDH3A2, ZDHHC7, SF3B5, BLOC1S1, CAMK2N1, FKBP4, PHC2, RPS4Y1, CCT5, RPS8, SLC7A5, RPS14, MYH9, SLC25A3, SPAG7, CFD, DDIT4,
TSPAN14, RCL1, NDUFV1, SLC25A28, ITPA, P4HB, FBXO17, NNMT, PLOD3, PSMC5, SLC38A2, CLU, TOMM20, TXLNA, XPO1, TMEM147, MTX1, STRA13, PARK7, GAA, HNRNPA1, THEM6, ODC1, SLC25A6, SUMO2,
ETFB, NFKBIA, RPL29, GSR, MDH1

Down-regulated or lower (320):
NME1-NME2, FGB, ARL5A, OSBPL9, AKR1C3, UQCRQ, IRAK1, PFN1, VDAC2, MKNK2, KRT81, ATP1B1, CARS1, S100P, PLCXD1, COX7B, AKR1C1, SERTAD3, DYNC1I2, FTH1P5, INHBB, RPS19, CDC50A, ATP5PF, MYLK,
RPLP1, UBB, SRP9, CNIH1, PRDX1, NFE2L2, RPS18, PON2, B4GALT1, RCN1, NPTN, RPS2, RPS7, GLO1, SOD1, S100A6, WDR45B, PEBP1, DOCK1, H3P6, TM4SF20, KPNB1, CALCOCO2, EEF1A1, ALCAM,
PSME2, ATP5ME, TMEM50B, MGLL, IARS1, PPP2CB, CANX, PTMAP5, GOLPH3L, MLLT11, SSBP1, UNC13B, RPL27, RPL19, UTP20, LDHA, LARP6, RPS16, TM4SF4, RPL9, COX7A2L, TPT1, DLD, BTF3, PTPRO,
CPS1, PSMD14, SCN10A, TFRC, CAPNS1, HSD17B10, PTGES3, SDCBP, HYOU1, HSD17B11, RPS23, CCT4, RPL31, DKK1, NGRN, GLOD4, RPS27A, PSMA5, RPL41, ERH, BEX3, H2AC6, MMP7, SMARCD3, PSMB6,
SAT1, UBC, RPL21, CAPN2, DDX5, TM4SF1, RPL23A, TRMT112, PSMA7, ALDH1A1, RPL22, ACTB, DPYSL2, FGG, AMIGO2, CDKN1A, RDH14, TM9SF3, RPL13A, BAMBI, SNRPD2, POLR2G, FTL, RPL7, SNRPG,
RPL32, SET, CTSC, OAT, SMS, MORF4L2, HSPA1A, RPL26, FKBP3, UFC1, PPM1G, SREBF1, YBX1, SRP14, TUBA1C, MAPK6, GNG11, HSPA8, STUB1, EIF3L, RPS6, ZNF593, OPN3, NETO2, RPL8,
USP16, HSP90B1, GNG5, PSMD7, SELENOT, PABPC1, C11orf58, PON3, SLC27A2, RPS4X, HADHB, ANXA2, GTPBP3, ANP32B, PCBP2, DENND10, GARS1, EHBP1, S100A10, ITM2B, EIF3E, RPS24, AKR1B10, CHP1, HIF1A,
COX6C, RPL4, PNPO, RPL39, SDAD1, SARS1, TXN, TFPI, MIR21, COX7C, NDUFA1, FGD6, SLIRP, LASP1, MMD, EIF4EBP1, GABARAP, PABPC4, RPS21, COCH, EIF4G2, IGFBP3, RPS28, CS, UGP2,
TOMM6, DYNLT3, RPS11, CFL1, SERPINE2, CD24, RPS20, SLC35E2B, POLR2E, IDH1, RPS13, VAMP7, DDX10, ARF1, FN1, ITGAV, ARPC3, HACD2, ATP5PB, COX6A1, RPL23, RPS17, RPS27, GAPDH, DBI,
VIM, MRPS17, CHCHD2, SNRPE, TOMM7, SPG7, LOC100507328, TSPAN15, RPL37A, HUWE1, MRPL35, ACTG1, TARS1, TRIM16, ZMPSTE24, TUBA1B, APP, STEAP1, EPAS1, PCNA, CYCS, TM9SF2, CDC42SE1, TUBA1A, XBP1,
PTPRM, RPL17, XPC, DAZAP2, OPHN1, RPL30, NOSIP, HSP90AA1, LSM3, ASNS, AKR1C2, HNRNPA1P10, H1-0, CSNK1D, NPM1, PCBP1, RPL37, RPS29, CREB3L2, PLS3, STOM, POLR2I, RPL38, ANXA1, ZNF747,
RAB8A, UBE2E1, PDCD10, RPS3A, RPL10, POLR2L, RTN4, C5, HSPA1B, XPOT, PPIA, RHOB, OXA1L, CD99, POLR1D, GLRX2, ECH1, LTBR, NDUFS4, RPL18, PDIA4, ALG8, RPS25, LXN, GJA1,
TP53I3, CCDC92, FCGBP, PRDX3, DSTN, GLRX, RPL13AP6, CDH17, TMSB4X, RPL34, DDX21, ZMYND11, BASP1, S100A11, RPLP0, ARPC2, ERBIN, METTL9, ATP5MJ, CD63

Study: GSE2189
